# FZD9

Organism: Homo sapiens
Source: Harmonizome dataset LINCS L1000 CMAP CRISPR Knockout Consensus Signatures
Set type: gene perturbation
Association: gene-gene associations by differential expression of gene A following perturbation of gene B
Measurement: gene expression by L1000 assay

frizzled class receptor 9. Members of the 'frizzled' gene family encode 7-transmembrane domain proteins that are receptors for Wnt signaling proteins. The FZD9 gene is located within the Williams syndrome common deletion region of chromosome 7, and heterozygous deletion of the FZD9 gene may contribute to the Williams syndrome phenotype. FZD9 is expressed predominantly in brain, testis, eye, skeletal muscle, and kidney. [provided by RefSeq, Jul 2008] (NCBI Entrez Gene Database, 8326)

Increased expression (250):
PCNA, ADH1B, MMP7, AKR1C2, DSP, POLR2D, FABP4, AKR1C3, PLIN1, VTCN1, EPCAM, GPX3, AKR1C1, BEX4, CD52, ADIPOQ, MFAP5, F5, TIMM9, MYH10, BLTP2, COMP, CCNB1, S100A9, PERP,
JAG1, MS4A1, LTF, TNC, POU2AF1, CCL19, TXNIP, FAM30A, AGTR1, CXCL14, C3, LAMC2, CRABP1, CP, SELENOP, GNAS, LGR5, IDH3B, CEACAM6, CD36, CD55, UCHL1, INA, CLEC3B, INHBA,
ARMCX1, GCNT3, GABRP, IKZF1, KRT7, COCH, UCHL3, LTB, MGP, SNRPB2, NNMT, KRT19, ZNF91, KLF5, PIP, AREG, RIN2, CYTIP, ZNF331, AGR2, HGD, ADAMTS1, S100A8, DACH1, BBX,
SLC25A14, TFF1, LPAR6, ACKR3, PAX5, CIDEC, CYP1B1, LXN, IRS2, TEX10, TRIM29, CKS2, WSB1, NSFL1C, SAT1, COX7A1, LMO3, CCL21, HDAC9, NR4A2, CENPE, KLHL24, TXNDC9, NOP56, PLS1,
IL1R1, CTSK, KRT5, NFIL3, TASP1, TCN1, SIK1, CSTA, NEDD9, ESF1, CD79A, GPX2, MCOLN1, CEP57, TJP2, ITPA, HSPH1, PRELP, NTS, CHGB, GUCY1A1, RABGAP1L, DDIT3, EMP1, UFM1,
CDO1, PCDH9, SLC12A2, SPINT2, G0S2, TACSTD2, DCLK1, SELL, TGFBI, HSPA1A, ATP8A1, LEPR, TFPI2, AP1G2, CD79B, ISG20, ICA1, CCNB1IP1, CXCL13, HLA-DMB, IGFBP6, ACKR1, FRMD4B, REG1A, CEACAM1,
TM4SF1, CCN5, RASGRP3, TMEM230, CDS2, CHAC1, DDRGK1, CFI, DCT, GPD1, GRK5, LEP, TAGLN, ZBTB38, VPS37B, MAFB, ICOS, PXDC1, HK2, GABARAPL1, LCK, ZNF85, ZNF93, HOXB6, MYOC,
DCUN1D4, SPINK2, LDOC1, ACP5, CEACAM5, CYFIP2, PIK3R1, LCN2, SRSF5, PER2, HOXB2, ALDH1A1, COX7A2L, MIR22HG, CXCL8, BIRC2, CEACAM7, TSPAN13, INSM1, VPREB3, RPL10, UGP2, SH3BP4, TES, MAOA,
MMD, PDLIM1, CCR7, SCD5, LRRN3, MFAP4, MLF1, OLFM4, SNRPB, FST, EGR1, FOXO1, LY75, EIF5B, SNHG32, LYRM4, SV2B, PLAAT3, FOSB, DDR2, MAL, KRT17, FCGR2B, THBS1, MAB21L2,
KRT16, HEBP2, GPNMB, MZB1, ZNF43, CIDEA, TOX3, NRN1, FBLN2, CTSZ, ATP8B1, MBNL2, SNCA, RWDD1, CDH1, LYVE1, BCL11B, IRF6, GALNT3, SNRPG, TCF7, GPX1, SLC16A6, CD180, ARMCX6

Decreased expression (248):
GATM TNNT1 MAGEA3 MATN2 AKR7A2 AGT IMPA2 DNAJA3 FABP7 DHRS2 TCTA RHOBTB3 MAGEA12 DIPK1A GSTA1 NR2F1 SATB2 PDZK1 WT1 PLCE1 CHKB NID1 MID1IP1 RTN2 PRUNE2
DDAH1 WNT5A PDGFC PPP1R3C P3H2 CCL5 EMX2 NCAM1 TSPAN12 MEIS2 ADAM10 DLK1 HSPB8 VDAC1 CA2 CX3CR1 NACC2 ADCY3 COL3A1 TYMP IGFBP4 CDKN2C CHST11 SOBP AQP3
LAMP5 SLC2A4RG E2F2 LAMA4 COL5A1 SLC47A1 DMD ME2 GUCY2C SPRED2 GOLM1 SEZ6L2 ACVR1B PAPSS2 HPGD TMEM255A TNFRSF1A PGBD5 RNPS1 CDKN1B VCAM1 CHRNA1 EEF1A2 PRKCA SUPV3L1
FGFR3 EMP2 TEAD4 GAD1 HNMT SRI BCHE ADCY9 SIX2 SLC3A1 NOTCH2 FERMT2 TDO2 SMS SLC4A4 WWTR1 SERPINB4 SUB1 MTCL1 SORL1 CHST15 MDFIC KIF14 NHERF1 GAS2L1
SLC22A4 NOL3 GREB1 ACTC1 RAI14 MID1 CYB561 PDZD2 BST2 PAEP SPINK1 DDX11 TMT1A STK10 PLK1 UGT2A3 BBOX1 EDN3 MYBL1 PTCH1 PPDPF SRGN EMP3 TMEM158 SLC1A3
VPS28 TSC22D1 ATP6V1D COBL GNS SERPINI1 MPPED2 MYH3 HS2ST1 RNF19B PLEKHA5 PODXL ELP1 TCF21 PMP2 HMGCS2 ANPEP CAPN15 CMTM6 POLR2I KIF5B ANXA2 WNK1 BCAT2 SPR
GSTM3 CTSW ABCC4 GLDC TLE2 ECI1 NR3C1 PLAGL1 RUNX3 MSMB OLIG2 GLCE LYPD1 CCNF GAMT CAPNS1 CDC42EP3 PSPH KLK8 PIR MINDY2 DPYD FBXL7 GBP1 PNMA2
DENND2B HSPA4L LY6E P2RX4 SLC25A1 ENO3 DRAM1 INHBE PNMA1 ECHS1 EPB41L1 KLK11 CSPG5 KANK2 GLB1L2 FOXM1 TTN ITPRID2 IGF2BP3 XPNPEP1 NR5A2 ALDH1A2 WFDC1 XK ACOT7
GPD1L BCAT1 COL5A2 PRF1 BAMBI CALR CYC1 MIEF1 CDC6 CSRP2 CAND1 ALDH5A1 TMEM176B LRRC41 BMPR1A ENPEP GALNT10 NOTCH2NLA NKG7 SPC25 MYOF GATA4 PTGER4 POLRMT HSD17B6
PSMD10 SNX7 CPE NTHL1 RTF1 TMED5 THOC6 AK4 MBOAT7 TNNI1 ABCA3 RIDA CCNB2 NAV3 FBP1 BRINP3 ADD3 MAPK1 SHLD2 CLPX NBL1 SCUBE2 ZYX

Link: https://ncbi.nlm.nih.gov/gene/8326
